Gene set: Rapamycin-60 mg/kg in CMC-Rat-Heart-5d
Species: Rattus norvegicus
Database: Enrichr library DrugMatrix
Set type: genes differentially expressed in rat or human cells and tissues after a compound
Resource: https://ntp.niehs.nih.gov/drugmatrix/

Up-regulated or higher (270):
Sgcb, Nme2, Lamp1, Nop53, Fzd5, Sparc, Klf4, Pkdcc, Psme1, Rack1, Eef1g, Cav1, Akap17a, Napa, Tsen34, Ntmt1, Rps6, Uqcc2, Mdh1, Mbd3, Cr1l, Selenow, Edf1, Gbe1, Irf2bpl,
Camk2n1, Asic3, Tuba1b, Lrg1, Msl2, Acads, Araf, RGD1561181, Enc1, Mrpl27, Ap2m1, Cebpd, Rangrf, Atf3, Rnase4, Rps8, Ndufb5, Qki, Dapk1, Atp5po, Fbxw5, St3gal6, Raly, Habp4, Pgp,
Arhgap21, Decr1, Rbis, Xpo7, Bud31, Phospho1, Atp5f1c, Ptpn11, Osgin1, Plk2, Rpl23, Phlda1, Utp3, Bri3, Shank3, Med25, Ndufa5, Efr3a, Use1, Ibsp, Vegfa, Zfand6, Pts, Vps25, S100a16,
Ybx3, Clta, Bag3, Snrpel1, Gstp1, Mgat3, Tob2, Ccng1, Son, Fitm2, Smad5, Bag1, Cox8b, Eif3g, Cpt1b, Zfp36, Pcmtd2, Tmem134, Kmt2b, Fos, Cd14, G0s2, Ugp2, Klf6, Mrps35,
Actn2, Pitpnm1, Ppp1r3c, Flna, Btg2, Ccn2, Xirp1, Psmc5, Abra, Zfp219, Mmp14, Dram2, Tln1, Rps15, Galnt2, Vwf, Ran, Mylk3, Rpl10a, Hspa4, Lsm14a, Atp1b1, Amfr, Atp5mc1, Nomo1,
Pde4dip, Psmd2, Pde4b, Ndufa10l1, Ccni, Cox7a2l, Ndufaf8, Dnajc15, Rps20, Slc38a2, Hrg, Hsbp1, Swi5, Sert1, Baat, Penk, Klf9, Lmod2, Igfbp3, Eef1b2, Bnip3l, Kank1, Inhbe, Cryab, Uqcrh,
Fam162a, Dhrs7c, Nek9, Cox6a2, Ndufb7, Rpsa, Tubb5, Gabarap, Hdac5, Hadhb, Btbd2, Ikzf5, Bach1, Rpl6, Atp6v0b, Sms, Tcf4, Chst10, Park7, Acadl, Nnt, Rpl29, Ddx24, Ddx6, Mrpl4,
Zfp541, Alpk3, Adamts1, Mrps24, Plin3, Csde1, Gpc1, Dusp3, Ccl6, Aldh6a1, Jtb, Etfb, Ifrd1, Il11ra1, Mpp1, Rpl32, Mrpl28, Txnip, Ephx2, Psenen, Ier2, Brd2, Pdlim3, Apoo, Tpt1,
Fam98a, Stx4, Rpl21, Dcn, Cul3, Adprhl1, Man1c1, Rps19, Mgp, Mtus1, Chchd3, Tubb4b, Pgk1, Rps3a, Pecr, Pklr, Fhl1, Hspb6, Arl2bp, Obscn, Nfib, Faap24, Pkig, Dusp8, Bola1,
Zfp36l1, C1qbp, Cryzl1, Ckm, Miga2, Prdx2, Lrpprc, Spop, Actr10, Tle5, Mybpc3, Ybx1, Plcg1, Egr1, Ldhb, Ndufs6, Pkp2, Ndufa3, Babam2, Mlycd, Plec, Srrm2, Acadvl, Ltbp4, Eif5b-ps1,
Adsl, Ptcd3, Rgs2, Mlip, Depp1, Cisd1, Tcea3, Sypl1, Jun, Mif, Cxcl1, Eif3h, Efnb3, Itga7, Pccb, Sik1, Acat1, Dnajc8, Pnpla2, Ltap1

Down-regulated or lower (330):
Abhd18, Acaa2, Acadm, Acsl1, Acss2, Acta1, Adora3, Afg3l2, Aifm1, Akt1, Alas1, Alas2, Aldh3a2, Anp32e, Anxa1, Anxa5, Arap1, Arhgef7, Arid2, Arl6ip5, Atad1, Atp1b3, Atp2b1, Atp5f1a, Atp5f1d,
Atp5mc2, Atp5mc3, Atp5pb, Atp6v1c1, Baiap2, Bckdhb, Bckdk, Bola3, Bsg, Btbd1, Btf3, C18h18orf32, Canx, Casq1, Casq2, Cavin1, Cavin3, Ccdc141, Ccdc47, Cd1d1, Cd36, Cd48, Cd63, Cdc42, Cdv3l1,
Cert1, Cfap20, Cggbp1, Chtopl1, Ciapin1, Clu, Col4a1, Col4a5, Col5a1, Col5a3, Col6a3, Copb2, Coq7, Cox14, Cox5a, Cox7b, Cs, Csrp3, Cstb, Ctbp1, Cycs, Dab2ip, Dars1, Dcxr, Ddit4l,
Degs1, Dennd5a, Dhrs11, Dlat, Dnpep, Doc2g, Dot1l, Dpp7, Dstn, Dync1li2, Ece1, Eln, Emc10, Fam111a, Fbln5, Fbxw11, Fgf9, Fh, Fhl2, Fth1, G3bp2, Gadd45a, Gask1b, Gfm1, Gja1,
Glod5, Gnb1, Golga4, Got2, Grpel1, Gsta2, Gyg1, Gypc, H1f0, Hacd1, Hadh, Hcfc1r1, Hfe, Hhatl, Higd2a, Hip1r, Hipk1, Hk1, Hmga2, Hmgn3, Hnrnpa1, Hnrnpk, Hnrnpm, Hprt1, Hrc,
Hspa5, Hspa8, Hspb7, Hspb8, Hspe1, Idh3a, Immt, Inpp5a, Iqsec2, Irf7, Itgb1, Itgb1bp2, Ivd, Ivns1abp, Jup, Kansl2, Kat2b, Kcnk3, Kdelr2, Kgd4, Klf15, Pnp, Lamtor1, Lamtor2, Lamtor3,
Ldb3, Ldha, Lgals3bp, Lmcd1, LOC120101643, LOC120102456, LOC685548, LOC690109, Lum, Macrod1, Maf1, Maged2, Manf, Map2k1, Marchf6, Mavs, Mccc1, Mcee, Mcrip2, Memo1, Mpc1, Mrpl17, Mrpl32, Mrpl42, Mrpl53,
Mrps16, Mrps25, Mrps30, Mrps5, Msrb1, Mtch2, Mtpn, Mxd4, Myadm, Myh9, Myl3, Nap1l4, Ndrg4, Ndufb10, Ndufb11, Ndufb8, Ndufs2, Ndufs7, Ndufv2, Nid2, Nlgn2, Npc2, Npm1, Nptn, Nptxr,
Nrbp2, Nrep, P4hb, Pabir1, Pacsin2, Paqr6, Pcbp1, Pcsk6, Pdk1, Pdlim1, Pdlim4, Pdp1, Pgam1, Phb2, Phldb1, Plaa, Plcd1, Plekha1, Pln, Pmp22, Pmvk, Pnrc2, Pole4, Popdc2, Postn,
Ppa1, Ppfibp1, Ppif, Ppm1b, Ppp1r14c, Ppp2r1b, Prdx1, Prkar1a, Prph, Psma1, Psmb10, Psmb3, Psmb7, Psmd3, Psmd4, Psme2, Psme4, Ptgfrn, Pxmp2, Pyroxd2, Rab11a, Rab11b, Rab3a, Ramp2, Rapgef5,
Rcan2, Resf1, Retreg1, RGD1564906, RGD1565889, Rhoa, Rhot1, Rmnd5a, Rnf10, Rpl10, Rpl39, Rps10, Rps11, Rrad, Rraga, RT1-Da, Rxrg, S100a4, Samm50, Sars1, Sccpdh, Schip1, Scp2, Sdcbp, Sdhb,
Sdhd, Selenof, Selenop, Septin2, Sh3bgr, Slain2, Slc16a1, Slc25a20, Slc25a3, Slc25a4, Slc2a4, Slc6a8, Sln, Sltm, Smim3, Snw1, Snx3, Sod2, Sox18, Spag9, Sparcl1, Spink8, Srsf11, Srsf5, Stmn1,
Stx17, Sub1, Tacr1, Tagln2, Tfam, Timm8a1, Tmem14c, Tmem223, Tmem38a, Tmem82, Tnfrsf12a, Tns1, Tpm4, Trim35, Trim72, Trir, Tsc22d1, Tspan12, Txn1, Ube2b, Ubqln1, Ucp2, Uqcrc2, Vdac2, Vps29,
Vps51, Wsb2, Ywhah, Zbtb7a, Zeb1
